BRD-U33728988_-666_HCC515_6.0_h_10.0_um
Homo sapiens, Harmonizome dataset LINCS L1000 CMAP Signatures of Differentially Expressed Genes for Small Molecules

Set type: small molecule perturbation
Association: gene-small molecule associations by differential expression of gene following small molecule perturbation
Measurement: gene expression by L1000 assay

Increased expression (65):
1060P11.3 ADM AMDHD2 AMIGO2 ANOS1 ARAP2 BIK BRD2 CCN2 CD24 CDK19 CELF2 CHI3L1 COL11A1 COMP CRABP1 CYP1B1 DIPK1A DNAJB6 DPP4 EFNA1 ENPP2 FDFT1 FNDC3B FOXO3
GADD45B GLS GOLGA8A GRAMD2B GRWD1 HBP1 IFITM1 IFITM2 INHBB KCNN4 KLF6 KLK5 LOX LTF MFAP5 MYL1 NR3C1 NUPR1 OLFML2B PAN2 PDE4DIP PLAAT3 PLAAT4 PLAU PLXNC1
POSTN PPP1R15A QKI RARRES1 RRAS2 SCD SEC14L1 SOX9 SPON1 TIPARP TNNC2 TNNT1 TXNL4B ZBTB20 ZEB1

Decreased expression (77):
- ADH5 (alcohol dehydrogenase 5 (class III), chi polypeptide)
- AEBP1 (AE binding protein 1)
- ALOX5AP (arachidonate 5-lipoxygenase activating protein)
- ANKMY2 (ankyrin repeat and MYND domain containing 2)
- AQP3 (aquaporin 3 (Gill blood group))
- BAG3 (BAG cochaperone 3)
- BASP1 (brain abundant membrane attached signal protein 1)
- BZW2 (basic leucine zipper and W2 domains 2)
- CALM1 (calmodulin 1)
- CLGN (calmegin)
- COL4A5 (collagen type IV alpha 5 chain)
- COL6A2 (collagen type VI alpha 2 chain)
- COPS7A (COP9 signalosome subunit 7A)
- CSRP1 (cysteine and glycine rich protein 1)
- CX3CR1 (C-X3-C motif chemokine receptor 1)
- CYB5A (cytochrome b5 type A)
- DCN (decorin)
- DDX17 (DEAD-box helicase 17)
- DLK1 (delta like non-canonical Notch ligand 1)
- DNAJB1 (DnaJ heat shock protein family (Hsp40) member B1)
- EIF5A (eukaryotic translation initiation factor 5A)
- ENOPH1 (enolase-phosphatase 1)
- FABP5 (fatty acid binding protein 5)
- FGFR2 (fibroblast growth factor receptor 2)
- FGFR3 (fibroblast growth factor receptor 3)
- FN1 (fibronectin 1)
- GAL (galanin and GMAP prepropeptide)
- GATM (glycine amidinotransferase)
- GPRASP1 (G protein-coupled receptor associated sorting protein 1)
- HBB (hemoglobin subunit beta)
- HIGD1A (HIG1 hypoxia inducible domain family member 1A)
- HMGCS2 (3-hydroxy-3-methylglutaryl-CoA synthase 2)
- HSPA1A (heat shock protein family A (Hsp70) member 1A)
- HTRA1 (HtrA serine peptidase 1)
- ID1 (inhibitor of DNA binding 1)
- IDH1 (isocitrate dehydrogenase (NADP(+)) 1)
- IDH3A (isocitrate dehydrogenase (NAD(+)) 3 catalytic subunit alpha)
- IGFBP2 (insulin like growth factor binding protein 2)
- ITM2A (integral membrane protein 2A)
- KANK2 (KN motif and ankyrin repeat domains 2)
- KCTD12 (potassium channel tetramerization domain containing 12)
- KHDRBS3 (KH RNA binding domain containing, signal transduction associated 3)
- LEF1 (lymphoid enhancer binding factor 1)
- LMO2 (LIM domain only 2)
- M6PR (mannose-6-phosphate receptor, cation dependent)
- MAGEA3 (MAGE family member A3)
- MAGEA6 (MAGE family member A6)
- MAOA (monoamine oxidase A)
- MEF2C (myocyte enhancer factor 2C)
- NAT1 (N-acetyltransferase 1)
- NOLC1 (nucleolar and coiled-body phosphoprotein 1)
- NR2F2 (nuclear receptor subfamily 2 group F member 2)
- NR2F6 (nuclear receptor subfamily 2 group F member 6)
- NUDCD3 (NudC domain containing 3)
- PCTP (phosphatidylcholine transfer protein)
- PDGFRA (platelet derived growth factor receptor alpha)
- PHLDA1 (pleckstrin homology like domain family A member 1)
- PLA2G4A (phospholipase A2 group IVA)
- PLBD1 (phospholipase B domain containing 1)
- POLG2 (DNA polymerase gamma 2, accessory subunit)
- PPM1H (protein phosphatase, Mg2+/Mn2+ dependent 1H)
- PPP1R3C (protein phosphatase 1 regulatory subunit 3C)
- PRKCI (protein kinase C iota)
- PRSS3 (serine protease 3)
- RGS2 (regulator of G protein signaling 2)
- SCNN1A (sodium channel epithelial 1 subunit alpha)
- SEMA5A (semaphorin 5A)
- SGK1 (serum/glucocorticoid regulated kinase 1)
- SLC35E3 (solute carrier family 35 member E3)
- SLC39A8 (solute carrier family 39 member 8)
- TACSTD2 (tumor associated calcium signal transducer 2)
- TFPI2 (tissue factor pathway inhibitor 2)
- THAP11 (THAP domain containing 11)
- TM9SF2 (transmembrane 9 superfamily member 2)
- TMEM109 (transmembrane protein 109)
- TSPAN13 (tetraspanin 13)
- TSPAN8 (tetraspanin 8)
